Gene set: LTC4S
Species: Homo sapiens
Database: Harmonizome dataset LINCS L1000 CMAP CRISPR Knockout Consensus Signatures
Description: leukotriene C4 synthase. The MAPEG (Membrane Associated Proteins in Eicosanoid and Glutathione metabolism) family includes a number of human proteins, several of which are involved the production of leukotrienes. This gene encodes an enzyme that catalyzes the first step in the biosynthesis of cysteinyl leukotrienes, potent biological compounds derived from arachidonic acid. Leukotrienes have been implicated as mediators of anaphylaxis and inflammatory conditions such as human bronchial asthma. This protein localizes to the nuclear envelope and adjacent endoplasmic reticulum. [provided by RefSeq, Jul 2008] (NCBI Entrez Gene Database, 4056)
Link: https://ncbi.nlm.nih.gov/gene/4056
Set type: gene perturbation
Association: gene-gene associations by differential expression of gene A following perturbation of gene B
Measurement: gene expression by L1000 assay

Increased expression (250):
STK10, RPS4Y1, DEGS1, SEMA4C, TLCD3A, CFB, NXN, PACSIN2, CYP1B1, SRPX, CCL5, MAD1L1, NEFH, PENK, MSMB, QPCT, MAGED1, MX1, ASS1, RNH1, NBL1, TSPYL5, SDC1, CRISPLD2, VCAM1,
PLXNB2, RUNX3, LPCAT1, TXNDC9, FBLN1, IFI6, APOD, SPOCK1, PCP4, MDK, IRF7, PNKP, TSPAN4, COL16A1, AMDHD2, CNPY3, TAPBP, AKR7A2, CD81, ALDH4A1, CEP15, MLPH, DNAJC12, KIF2C, COL9A2,
SCUBE2, OLFM4, KLK2, NKG7, TNFRSF10B, HOXC10, ZGPAT, CHMP4A, KLK3, SMTN, MLF1, GLS, NPTX2, PRR5, PRUNE2, CLGN, G6PD, P3H4, TTC38, COCH, SIDT2, CLIP2, MMP7, LAMP1, NVL,
ACP3, RABAC1, GPR137B, RAMP1, DGKZ, ZMYM2, E2F2, TRIM8, UROD, LTBP2, CYFIP2, TRAPPC3, RRBP1, SEMA3C, MSLN, RCAN1, MICAL1, CDKN1B, FKBP11, MBL2, CHRDL1, COL6A2, TGM2, SUCO, YTHDF1,
TMEM131, HERC5, TFPI2, WNT5B, CRYM, LRRC15, FKBP9, RBM38, SEMA5A, MRPS2, ABCC4, CTBP2, PDLIM4, CYP4B1, STARD7, HERC6, TEAD4, IRF9, SPON2, GSPT2, STK26, GSDME, PXDC1, PITPNC1, FBLN2,
ZCCHC24, TSKU, WDR13, SPCS3, JCHAIN, GPX7, IFI35, SOCS2, QPRT, MIA, KAZN, LIN37, AZGP1, CYB5R3, TBCB, PDE4A, PLD3, DENND2B, LSP1, TUBA1A, GPC4, MARCHF8, SMAD7, TACC2, FAM50A,
ATG2A, MYBL1, PSMD13, MORC2, VGLL4, TSPAN8, BANP, DVL1, SLC25A1, BIN1, OGFOD3, CD151, SLC25A11, ACSL1, GPNMB, TAX1BP3, PCOLCE2, FAM53B, EIF4E2, ZMIZ2, MX2, PLXNA1, DIP2C, ANXA4, MAN1C1,
DDAH1, CCN6, SELENBP1, PRKCZ, ISLR, PHLDA2, GTF3A, CD8A, LRP4, RBCK1, TUBB2B, RELA, ATG4B, POLR2I, MAP3K6, SIPA1, TJP2, ACADVL, MICAL3, WDR45, TNFRSF1A, USP18, PYGB, HDLBP, SMAD3,
SIX2, SPG7, PHF20, SPRED2, SEPTIN9, LGALS3BP, LAMB1, FARP1, UBR4, SDC3, POMGNT1, RNF43, MICAL2, EVC, UBL3, TCF25, P3H1, CUTA, COL11A1, PFKM, CXCL13, PHB2, GBA1LP, AP2A2, GNAS,
BCHE, EXOC3, PBXIP1, ARAF, SIGIRR, ALAS2, RBPMS, COMP, GDF15, NOTCH1, IFITM2, ABCA3, TRAF5, FGFR1, NAPA, CLDN3, LAMC1, PPIE, TIMM17B, EIF3B, OSBPL8, POLR1D, IGFBP2, RAI14, CDH1

Decreased expression (250):
RGCC, S100A8, GLUL, SCD5, ADM, SPRR3, OPHN1, S100A9, MAP7, CANX, CEACAM6, CPE, ITM2A, TPM4, CD14, NCK1, CA2, CITED2, MPO, EIF5, RGS5, B3GNT2, COL15A1, CLC, RB1,
TRAM1, CLEC2B, NHERF1, EMP1, CLDND1, S100A12, HOPX, GBP2, DSG3, NELL1, SPRR1B, MTUS1, ME2, REEP5, CNTN1, CLCA4, RDX, SPRR1A, RHOBTB3, SPRR2B, TSPAN7, GPR37, TACC1, PCLAF, F13A1,
SLC16A1, VSIG4, DDX21, TXN, ELL2, EXOC5, COMMD10, AREG, ELANE, STOM, DLG1, YIPF5, HACD3, PDE4B, HK2, PEG3, SGK1, GUSBP3, ACKR3, SET, SKAP2, ZMYND11, RAB25, GDE1, CRK,
CD163, PHACTR2, SERPINB1, SLC31A2, MECOM, SRSF1, RBMS1, RIDA, MYH11, MAFB, ABLIM1, SPARCL1, MIR22HG, MAGEA3, MAN2A1, SLC2A3, DOCK9, PLK1, CSRP3, NDFIP1, MCL1, CD34, IKBKE, P2RX5, ADAM28,
PJA2, ALOX5AP, RAB1A, TSPAN6, CYBB, YWHAE, PITX1, GBP1, GATM, MS4A3, TNNT1, SDC2, GNAQ, LGALS13, CDC42, PI3, GLIPR1, IFNGR1, ESRP1, NMD3, GIMAP4, SELENOT, S100P, FGFBP1, ABHD17B,
EDN3, CLIP1, RPA3, CCNA2, HSPB8, SMAD4, PLPBP, RCBTB2, ZNF665, MGP, MRPL13, EML4, F3, RPS6KA5, TFDP1, HSPD1, PALMD, GUCY2C, ARMC1, DCPH1, CTSS, CTSZ, ERG, SERPINB8, HSPA5,
SERPINB3, TCTN2, DCTN4, CKS2, FGF13, MEF2C, HNRNPK, PPP6C, NEAT1, PPP2CB, DMAC2L, CD93, DMD, SPIN1, CSNK1A1, EVI2A, SLC1A3, ADAM10, ACTA2, CCL14, RBBP4, MYOF, LYRM2, CALD1, ANXA1,
CYB5R4, CES3, CFD, PTPRN2, HPSE, RCN2, GIMAP6, NNT, ACOT13, RANBP9, ATG5, MATR3, SCGB2A1, OSTF1, EGLN3, TNFSF10, MS4A4A, FLT1, ARHGDIB, SCAMP1, TMPRSS11E, C3AR1, HSBP1, RSL24D1, PELI1,
ARHGAP32, GRK5, TPD52L1, DLAT, TMEM47, CEACAM5, ZNF281, SRP72, KRT6A, ETS1, NDUFB6, GNA13, MSANTD2, CHMP2B, GABPB1, RNFT1, RXYLT1, NCBP1, RNF14, MAL, UBE2H, PDLIM3, SDHD, CHMP5, SERPINB5,
ALDH1A1, SERPINB2, MPZL2, POLR2K, ARHGEF6, ZNF552, DAZAP2, FNDC3B, IARS2, SERINC1, NDUFAB1, RAB3GAP2, GRAMD2B, MBD2, UTRN, GLTP, ACYP2, TTN, ERP44, SLC7A7, PODXL, PHLDA1, NDUFV2, RASA4, SYNJ2BP
